Set: Top 25 Genes Enriched In Oligodendrocytes Vs Astrocytes, Neurons Or Microglia PMID24316888
Species: Homo sapiens
Database: Enrichr library HDSigDB Human 2021
Study: PMID:24316888
Set type: gene signatures collected for Huntington's disease research
Resource: https://www.hdinhd.org/

Genes (26):
APLP1, APP, BIN1, CHN2, DIP2A, ENPP2, FRMD4B, GAB1, GAS7, GPM6B, KCNK13, KL, MSANTD3-TMEFF1, NCAM1, OMG, PTGDS, QDPR, SEMA6D, SLC12A2, SLC4A2, SV2A, TMCC3, TMEFF1, TMEM144, TPPP,
TTR
